Organism: Homo sapiens
Source: Harmonizome dataset LINCS L1000 CMAP Chemical Perturbation Consensus Signatures
Set type: small molecule perturbation
Association: gene-small molecule associations by differential expression of gene following small molecule perturbation
Measurement: gene expression by L1000 assay

Increased expression (246):
TST, YIPF6, ANGPTL4, ABL2, HTR3A, MMP26, CCL2, HS2ST1, WNT11, PKNOX2, SLC19A3, WBP4, CRLF3, BLVRA, ZNF14, KLK13, FILIP1L, LAMA2, PCSK5, PTHLH, MC5R, PLLP, ITGA9, HPSE2, GUSB,
TSHB, ZDHHC17, DUSP14, RETREG1, CLDN17, ENDOU, PCBD1, SFRP5, KCNK10, H2BC12, FBXW4P1, NR1H4, SDF2, C1GALT1C1, ADGRL3, DENND1B, SVEP1, CRYGB, RYBP, PELI1, VLDLR, TDG, KCTD9, ALLC, SEL1L,
PKD1L1-AS1, ISG20, PHYH, CERS6, TRH, CYP17A1, AGA, BAMBI, TAAR5, GFOD1, OR1G1, CFI, CD209, CRAT, H2AC25, ZBTB44, ZNF701, CEACAM3, TBK1, CNR2, TNFSF14, RARRES1, KIR3DL1, CETN2, OSR2,
SLC46A3, DHRS7, ANXA13, FEM1C, IL1R2, SPINK5, LIMS1, HMGB3, KCNA1, TRPC6, ADAMTS3, PWP1, CXCL14, GK3, SEMA4D, RNASET2, ZMAT5, GCM1, KIF5A, LYVE1, MATN2, NIPSNAP3B, TEC, LEPROT, ANXA9,
GABRE, SLC67A1, SSR4, TRIM9, CRYBB1, ZNF654, ITIH5, OR11A1, MUC2, BNIP3L, RBBP7, GAS7, TAS2R1, CFDP1, MAGED2, RAB4B, MMP19, EBLN2, OR1E1, HPGD, TFF3, CSHL1, GFM1, FICD, GPR15,
BCO1, IGF1, FLRT3, IL33R, SPON2, CYP11A1, MFAP4, MTR, MPZ, GPC3, TREML2, ADRA2A, SNCG, SIGLEC6, CYP2C18, MAP4K1, TMUB2, EDN1, STX18, ADAMTS9, TRIM33, ABCA8, GCC2, SNX19, LACTB2,
SNX29P2, MYCN, OR2C1, AATF, NCALD, PTGDS, KRT1, LSAMP, EIF4A3, TNXB, TCEAL1, PEX3, DEFB4A, UGP2, NOL8, ACADS, TTC39A, SLC30A1, KRT9, CDHR2, C3, GAA, PIGZ, MICAL3, CRYBB2P1,
RADX, DPY19L1, INO80D, ESR1, CAPN5, TNFRSF8, SHB, TAAR2, ECH1, CD3E, DCP1A, FAIM2, SLC7A4, HILPDA, NT5DC3, B3GALT4, PARD6A, RIMS2, LGALS4, DCHS1, APOD, NDNF, PYHIN1, ETV5, ZCCHC10,
NRBP1, GAD1, ADAP1, CLCA1, SLC24A2, GPR161, RALYL, TAX1BP1, PRPH, KLHL28, A4GNT, RAB40B, RLN1, CIB2, GRK4, TULP2, TSSK2, PRSS16, NOD2, SERPINA6, BRME1, RAP1B, FUT6, EFNA1, SERPINA3,
STXBP5L, ZG16, SERPINA1, ALDOC, TMPRSS11D, OLFML1, TRAPPC13, SMCP, TMEM53, CRYBG3, CDCA4, ALOX12, KRT85, ARK2N, IL1R1, SGPP1, LRRC49, SLC5A1, GBA1LP, SIRT2, SNTB2

Decreased expression (266):
CBR1, RFC2, CAPN1, PPID, NCAPD2, TBC1D1, LMO1, RIC8A, TMEM209, TSPYL4, MIR600HG, RECQL4, RRAGA, UCP3, HSP90B2P, ALKBH4, ADGRE1, STK25, SRRM1, PPP1R14B, CCDC85B, INTS3, ALDH1L1, ITGB5, PODXL,
ACTN1, FOXE3, RSL1D1, BRD3, OBSL1, FBXL18, NOC2L, CNOT9, DVL1, DAZAP1, SLC37A4, ESRP2, LRRC14, PSRC1, UBAC1, GNB1, TUBA4A, P2RY10, CDK2AP1, CDKN2B, AKR1B1, ISG20L2, C11orf68, ADCY8, PIK3R1,
FHL3, HOXC10, UBE2G2, SAC3D1, FZD7, TUBA4B, MALT1, TPM2, ID3, NKX2-8, CHRNB1, CSNK1A1, PFN2, RUNX2, CCDC6, GTF2I, FTL, VPS51, CYP2R1, SLC9D1, PERP, BANF1, BST2, SYNJ2, EIF3I,
DBT, CDC6, STK16, ARHGAP35, ADARB1, POFUT2, SEPTIN11, CLUH, ACTR2, TSPAN12, DNAAF5, JCAD, GDF2, GRWD1, C8orf44, ZNF710, ANP32A, PLAA, ZNF142, POMGNT1, CAVIN1, PLPBP, ITGB2, SYMPK, LRRC15,
TRIM17, SMAD4, CNKSR1, TRIM16, PPP6R3, AMBRA1, LLGL1, ALDH3B1, CSDE1, ZNF197, ARIH2, RAB1B, FSTL1, RCC1L, DENND5A, YME1L1, EI24, OGFOD2, TBC1D22B, MSRB1, CNN2, COTL1, IRX5, ROR1, S100A5,
LINC01963, ATP2C1, FIBP, ICAM3, RBL2, ACTR3B, N4BP3, STK11, SF3B2, IFNA6, WDR82, TMEM47, TEX41, PPP2R2D, SPANXD, HOXA1, MRPL44, SPHK2, PAQR4, PKD1, ARPC1A, SMAD7, COPS7B, GFOD3P, ANKMY1,
CEP104, NMT1, ZBED4, BBS1, COX8A, EYA3, ITGBL1, PTMA, TACC3, TFAP2A, GTF2IRD1, LRRC47, PIGQ, HOOK2, ZNF276, SERPINE2, CRX, LRFN4, ESRRG, ENTPD2, DEXI, MSH3, ZNF334, TMCO6, METRN,
GAMT, MXRA8, MMACHC, RASSF8, GTF3C4, RUVBL2, BICRAL, NUP62, SENP6, BCS1L, FKRP, LRAT, ALCAM, GTF3C2, DUSP7, PCDHB3, CEBPD, CTRL, POLR3D, EIF4H, THAP4, TNFSF12, GPR176, PRDM16, XAF1,
UBE4B, CCNB1IP1, KPTN, TRMT112, CRLF1, CERK, NSMF, PEX1, DCAKD, TELO2, FBXL2, MRPL49, SPATS2L, MTARC1, OPRK1, NELFB, NTAN1, CROCCP3, SLC29A2, UCHL1, TALDO1, MSL1, MACROD1, DALRD3, NRSN2,
TPCN1, FIRRM, KRTAP5-9, PLVAP, GRTP1, ASMT, EDIL3, TTC4, LILRA3, MTAP, GNA11, KIT, REPIN1, CD1D, RASA4, TCF4, TRIP6, MRPS34, DR1, FAT2, VAPA, ZNF22, MYH6, TIMM50, RDX,
C8orf33, CCND1, CLASP1, SLC7A11, DRC11, RRAGD, POLA2, POLE, HHIPL2, TLX1, NXN, CENPB, ID1, PRMT1, MRPS18C, CREB1

Gene list: BRD-K52083268
